Gene set: AZD-7648_NCI-H1573
Species: Homo sapiens
Database: Harmonizome dataset Tahoe Therapeutics Tahoe 100M Perturbation Atlas
Description: AZD-7648 perturbation in NCI-H1573 cell line (Tahoe Therapeutics)
Set type: drug perturbation
Association: gene-drug perturbation associations by differential expression of gene following drug perturbation
Measurement: gene expression by RNA-seq

Increased expression (100):
GAPDH, CXCL8, MT2A, RPS3, SLTM, GRAMD1B, HSP90AA1, STC1, PITPNC1, SEMA3C, ELL2, THSD4, CEMIP, KCNMA1, HSPA8, AKAP12, ERRFI1, AREG, SEC61G, HSP90AB1, TOP1, CALM1, HIVEP2, HNRNPA2B1, RPS6,
LOC102724023, LMO7, TBC1D22A, SON, ITGA2, NFKB1, ETS1, PRRC2C, PABPC1, PTMA, MYH9, SAMD4A, NEDD4L, RPL37A, EIF4G2, RPS12, GOLGB1, LAMA4, SIK3, SRRM2, LDHA, PM20D1, DSCAM, NSUN6, ENO1,
APLP2, EXT1, ABL2, MKI67, BCAR3, BRD2, MAP7, SMYD3, ARIH1, IGFBP3, YBX3, DYNC1H1, MCL1, TRIP12, CHMP1B, RUNX1, BNIP3L, IGF2BP2, TPM3, ANKRD11, CDCP1, EPAS1, MKNK2, NTSR1, TNFAIP8,
LOC112694756, KTN1, DOCK1, RPS8, ATP11A, BMP6, NPM1, CPE, PPP1R15A, BOD1L1, GPRC5A, MSN, MYOF, COXFA4L3, EIF4A2, MAP4K4, FAM107B, SPTBN1, MAP3K20, SHANK2, CYP24A1, MACF1, HOMER1, DAPP1, RACK1

Decreased expression (100):
ERO1A, AKR1C1, LRP1B, FTH1, CYP1B1, TMEM165, TMTC2, TXNRD1, SLC7A11, PTPRM, CEACAM5, RNF213, CAV1, PRDX1, SEMA4B, PTGS2, PTPRJ, EGFR, NCOA3, GNPDA1, TNS3, CEACAM6, ANKRD10, NRIP1, AGR2,
MGAT4C, NCOA7, SCD, GM2A, NQO1, FTL, CP, RBPJ, HSPA5, GULP1, KRT7, SBF2, ANXA2, KCMF1, CAMTA1, TPD52, ZMYND8, LIMCH1, NT5C2, AHNAK, GCLM, RPS24, PATJ, SEC31A, ATP1B1,
OSMR, BRWD1, BIRC3, ZMYM2, SOD2, SREBF2, BMPR2, GNAS, FBXO34, IFNGR2, MON2, PKM, ARHGEF38, MCU, NDE1, LPP, VOPP1, TC2N, NPC1, PTPN12, HDLBP, ST14, BRWD3, NABP1, PERP,
EFNA5, PCED1B, TKT, CATSPERB, PHLDA1, ELF2, CAMK2D, TPT1, CYP4F3, PPP1R15B, WASF2, ABCC2, S100A6, CD55, ALDH3A1, TRPM7, CSGALNACT1, PTGR1, FHIP1A, ARHGEF12, MAP3K5, BMPR1B, KIAA0319, SPTSSA, TMOD3
